# FBLIM1

Organism: Homo sapiens
Source: Harmonizome dataset CM4AI KOLF21J CRISPRi Gene Perturbation Atlas
Set type: gene perturbation
Association: gene-gene perturbation associations by differential expression of gene A following perturbation of gene B
Measurement: gene expression by RNA-seq

filamin binding LIM protein 1. This gene encodes a protein with an N-terminal filamin-binding domain, a central proline-rich domain, and, multiple C-terminal LIM domains. This protein localizes at cell junctions and may link cell adhesion structures to the actin cytoskeleton. This protein may be involved in the assembly and stabilization of actin-filaments and likely plays a role in modulating cell adhesion, cell morphology and cell motility. This protein also localizes to the nucleus and may affect cardiomyocyte differentiation after binding with the CSX/NKX2-5 transcription factor. Alternative splicing results in multiple transcript variants encoding different isoforms. [provided by RefSeq, Jul 2008] (NCBI Entrez Gene Database, 54751)

Increased expression (274):
CFHR4, LY6G5C, BDKRB2, LY96, SLC28A3, ZNF705D, DMP1, GCKR, C11orf86, PCDHA11, PIWIL3, NOTO, APOH, EPPIN, COL19A1, OR56A4, CTSS, ATOH7, GGN, SPATA31H1, CPNE8-AS1, GPRC5A, TMEM215, AGBL4, TTC36,
CCNB3, OR10A2, UCP1, PAX9, SCNN1G, HORMAD1, GLYAT, SERPINE1, HES5, PDYN, PTGER2, TRIM15, CELF6, IRX1, SLC26A1, FXYD3, SSTR5, TPX2, TPH1, OR7A17, CELA1, CD68, GNRH2, COPZ2, TCP11,
RGPD3, TNS4, TMEM217, SSTR3, GPR26, PECAM1, RTP3, MYL5, LY6G6F, C3orf22, LGALS2, ELOA2, DRC11L, ROPN1L, AVPR1A, OR2T8, SPRR2F, SLC2A5, APOBEC3H, OR51M1, LY6H, ARMCX5-GPRASP2, SELL, ANKRD40CL, DYNLT4,
GARIN1A, FAM240C, ZNF606-AS1, DEFB109B, TMDD1, NPIPA6, H4C15, AKAIN1, GLYATL1B, UBE2L5, H2AC1, FAM228A, KL, OR8D4, TIMCC, OR7C1, CCR6, TRIM63, IRF4, PTPRC, OR2A1, NTRK1, PLVAP, OR51B5, CD79A,
CBLN3, OSTN, HNF1B, FGFBP1, PGA3, C7, SBSN, CELA2A, SLC12A3, CACNA1S, TMCO2, ZACN, GPD1, CLRN2, RORC, KLK12, SST, AKR1B15, ZNF596, KLK6, KLK4, TSPAN32, SPATA9, PRR15L, ALOX15B,
SVOP, KCNV1, PLGLB2, GSTA2, NUTM2D, ANKS4B, PPP1R14D, AQP6, DXO, HAVCR1, SYNE3, DQX1, C11orf16, CPSF4L, ALDH3B2, CNTF, TRIM55, LRRC46, TTC9B, TFAP2D, DYTN, CCL15, IL1B, POU3F2, SHISA3,
SLX1B, FAIM2, PADI1, GPR150, GREM1, GPR149, SERPINB2, PPP1R27, SLC17A1, MMP10, ZPBP, RIIAD1, MMP12, ART1, BCL2A1, TGM2, NCR3, OTOP3, LHX2, MOBP, GPBAR1, PRSS37, B4GALNT2, C10orf90, PSMA8,
OR13G1, TMEM156, CMPK2, PAGE2B, ST18, ZCCHC3, MGAM, TBXA2R, B3GNT3, TMED7, CKAP2, TBPL2, LPAR5, SSH1, WDR3, KLHL9, DENND6A, INSL3, CD44, ATXN7, LINC02983, DPF2, TRAPPC6B, SAMD3, SLC16A6,
ATP8A2, FAM76A, GDF3, POU2F2, TTLL6, PLAC1, ZNF572, ZNF595, PABPC1L2B, PHTF2, TAF1B, GXYLT1, C5orf22, CPNE5, TMPRSS11F, POLE2, INO80B, ECSIT, EFHD2, MANSC4, OMA1, CHL1, GPX2, CALCA, EMC6,
ATP6V0A4, SLA, CD38, GRIN3A, MTMR11, CHRNB4, FGD3, PQBP1, FAABTP, ATP23, ZNF878, SMIM29, LARP6, PPP2R1B, MAP2K7, LDLRAP1, ARHGAP27, COPS5, ZNF594, STX1B, TRIB2, ZC3H14, ZBTB47, ERCC6, CNBD1,
CREBRF, FYCO1, ASIC1, GNPTAB, ZFR, XYLT1, SPRY2, MAFK, DMAP1, SRGAP3, VASP, KHDRBS1, C3orf18, ZNF471, ASAH1, MAPK4, SLC35A5, INTS5, COL1A1, TRAM1, GNPDA1, FZD7, SENP8, TTPAL

Decreased expression (146):
RIPOR1, TMEM200C, ZNF324B, CCDC73, MEF2A, TMEM204, CHD6, DHTKD1, IGFL4, ECE2, WDR24, GPR83, NAPSA, SLC34A2, DOK7, CYP2C19, TLDC2, FAM161B, ZNF804A, EVPL, ISM2, IL22RA1, ATP13A4, CRB1, OAS3,
SLC23A3, TRPV3, PTGER1, RGPD4, REC114, CLCN1, IL17REL, RNF227, TNS1-AS1, XK, SPINK9, ADAM8, TIGD3, IQCN, RIN1, CDH22, CEBPE, PCDHGB5, CUBN, TOMM20, SV2C, RASSF1, FOXL2, TCTN1, DISP2,
FNDC11, STRAP, UBTD1, NRL, VWDE, TDP2, LCAT, RCSD1, STUM, TMEM240, MFSD6L, SFMBT2, NUTM2E, DGKZ, DENND1C, USP33, RNASE4, RNF128, CPLANE2, GBA1, FOXO6, PTTG1IP, TBC1D30, CCDC8, HNRNPA3,
COQ7, LZTS2, ATP6V0B, PPM1F, TMEM190, CLINT1, BAX, CRIP2, PRORP, STXBP1, STAT5A, CRABP2, TRPC3, PLA2G5, ZNF425, MTRES1, E2F3, PODXL, CCDC124, UBR2, PELP1, CACYBP, RBBP4, GPSM3, ULK3,
PSMD4, SRD5A1, CPT2, ISG20, ARHGEF28, CD86, RANBP3L, DDTL, KCNJ10, PRCD, ZNF25, KRAS, FCRL5, TMEM272, APLN, HOMER3, CHIC2, FBLIM1, RAB3GAP1, GTF2H2, ADAMTSL1, COX6B1, MISO1, MYLIP, ZNF544,
PET100, JADE1, OTULINL, PAICS, AKAP8, RAB11FIP2, DYNC1H1, AP1M2, ROR1, PDCD6IP, COG5, SMG6, RNF180, ERC2, RNASE1, BUD31, WDR45B, C2CD4C, PIGN, HPSE2, SLC26A2
